Organism: Homo sapiens
Source: Enrichr library Sciplex Drug Perturbation Signatures 2025
Set type: genes differentially expressed after treatment with a drug or compound
Resource: https://jaspar.elixir.no/

Up-regulated or higher (499):
RREB1, NMT2, EPCAM, SEMA3A, BORCS5, ARID4B, HBS1L, CA12, GABPB1, CUL3, LARP1, COA1, XPO1, TTF1, ATP11B, BRD4, SATB2, KRT18, VARS1, ANKS1A, DCBLD2, RPL35A, ELF2, BLTP1, UAP1,
MGAT5, FAM117A, MIMS2, AGAP1, HNRNPA3, RPL32, PCM1, AP4E1, RAB10, PDIA6, SUGP2, SLC30A5, PLEKHA2, ZFPM2, ANO10, POM121, WDR70, SQLE, TLN1, P4HA1, CLTC, PRR11, CMC1, BRINP3, KMT2A,
UBP1, NUP62, GDI2, CIAO2A, PLA2G12A, TMEM131L, YIPF6, PDPK1, CIZ1, RERG, HSP90AB1, KLHL22, SCFD2, USP12, THRB, GLCCI1, RSRP1, NEMF, MAPKAPK2, TENM1, UPF3A, IMMP2L, EXOC6, ATP5F1A, SPRED1,
USP42, SRPK1, ZER1, GDNF, INO80, NR6A1, PRDX5, FBXL13, IREB2, RFWD3, RPS3, WSB1, RPL39, CPED1, ZMYND8, CENPF, SFXN5, ST3GAL2, FDPS, CAMKMT, ATG7, BCL2L2-PABPN1, SLC43A3, HIBCH, ELF4,
BRD7, DIDO1, RDX, SYNRG, CMSS1, KMT2C, YY1AP1, METTL16, TMEM248, PPP4R3A, TPX2, SF3B1, KHDC4, TSPAN14, LARS1, PEX14, INTS7, TMEM165, SSR3, PROSER3, UBAC1, ARHGAP11B, UBR2, KIF4A, KDELR1,
RAB6A, NAP1L1, CRADD, MAPK1IP1L, NCOR1, FTO, ATP2C1, DNAH14, SLC2A3, PIK3CA, LRCH1, AFF1, URI1, PPP1R12A, TMPO, STARD7, SIK3, KDM7A, RSL1D1, SCLT1, HERC2, MSR1, GNAQ, TPGS1, MVD,
TFAM, SLC71A2, CADM2, MKI67, MSN, EEF2K, ARHGEF12, SLC6A4, PPIF, UTP20, SOCS4, TFPI, EDEM3, TTI1, GSPT1, PTK2B, ABHD2, RBM26, GTF2IRD1, SNAPC3, ALG3, BST2, DYRK1A, UHMK1, PNPT1,
MORF4L2, SS18L1, UGGT2, HBG2, LDLR, PABPC1, NSMAF, TPR, LNX1, WRN, EPC1, YEATS2, KDM2B, SSRP1, ENOSF1, APAF1, EIF3K, PTPN11, PROS1, USP8, MTMR1, RYBP, NOP56, ZNF347, TRIM56,
ANKRD28, PRKAR2B, NUDCD3, OPN3, SMARCC2, LPIN2, LIMS1, STX6, CNOT6L, MYO1E, TOR1B, ATG10, USP48, TRPM3, SLC5A3, KBTBD2, GCN1, UBE3C, STARD3, PKIB, EDF1, PDE4D, SMCHD1, ELP4, PMEPA1,
FEZ2, HUWE1, KNTC1, KIAA1328, MARCHF3, CNNM2, RPS6, WARS1, DENR, TNPO3, GRB2, RPS24, TTC17, NCAM2, HERC1, NLRP1, KIF20B, CNTN5, ATP1B3, MAP3K5, OGA, ABCC2, SMYD3, TFRC, SPIRE1,
TBPL1, UBAP2, RPS28, NAMPT, RBMX, NSD3, PDSS2, MIB1, SPPL2B, NETO2, UBA2, TSEN2, GOLIM4, IST1, PCDHB16, IGF2BP3, WWOX, UGGT1, NUCB1, SESN2, RTN3, MFGE8, NBAS, H2AC6, ATP6V1A,
XBP1, SPIDR, PI4KA, SUPV3L1, ZKSCAN1, METTL15, CTCF, MDN1, NCAPG2, VPS35L, HAUS2, FTL, GMPR, MTRFR, BAZ1B, AIG1, RAB1A, DYNC2I1, PTH2R, CPSF6, SCD, DSCAM, QKI, ZNF106, YME1L1,
ZC3HAV1, PSMB2, SPG7, TRAPPC9, EEF2, RBM25, PCSK6, DOCK11, AOPEP, DCAF16, HIPK2, ADGRV1, KIF18B, TNIP1, NCAPD3, GRHPR, PFN1, PGPEP1, PHLPP1, USP40, SBNO1, MACO1, MUSK, CDK6, THOC2,
PTP4A2, TBL1X, PHF21A, TRA2A, TRIM44, ARL15, CLCN3, HNRNPUL1, VRK3, PCMT1, TCF12, ALDOC, GTPBP4, BLZF1, NSMCE1, FDFT1, FBXO11, NKTR, MAPK8, AHCTF1, HBG1, MAST4, DNAJC6, ATP1A4, NRDC,
ATP6V1E1, STRIP2, XXYLT1, ZNF248, PPP1R9B, FGF13, NGLY1, SAFB2, TRIT1, ARHGAP5, FYN, ADARB1, FBXL4, FTH1, PPM1G, ERBIN, DHRS3, ESYT2, NOP58, CFDP1, HNRNPD, INSIG1, SLC25A17, SERBP1, SLC25A37,
AATF, NUMA1, SMARCA5, GLE1, RHD, CTNNA1, RAB3GAP2, VWA8, LRRC8A, CHD6, RABL6, SHPRH, HIVEP1, MBOAT7, TBC1D5, RB1, AURKAIP1, GOLGA4, DLG1, SSB, RABGAP1L, WDR59, CYB5R4, CMC4, HM13,
CD46, ALDH18A1, PRAME, AKAP9, GTF2E2, TSC22D4, SND1, KYNU, TMEM116, ABO, MARK3, ATXN2L, MAP4K3, RAD18, BCLAF1, CD58, SLC19A1, TCF7L2, CDC14A, FAM13B, R3HDM2, PPP2R1B, ACVR1, DIAPH3, BABAM2,
SLA2, KMT2E, SETD5, ASCC1, UBR3, SYNGAP1, MCM3AP, CHD1, ENOX2, ZNF721, PRKRIP1, SUCLG1, PIP4K2A, CANX, PFKFB4, BCL7A, ZFR, SRGN, LIMD1, ATP2B1, TEX15, PSMD1, ADAR, TALDO1, MYH9,
DHX9, RHOH, PICALM, PHKA2, FOXP1, FASN, MBOAT2, HMGCS1, RPS6KB1, SRPK2, KDM2A, KATNBL1, CELF1, MARCHF7, UBN2, EPB41L2, ARIH1, METAP1D, ARHGAP28, PAPOLA, EPS15, TUBB6, MMAB, SIRT1, NCKAP1,
OSBP2, ABI1, FBXO42, HSPG2, PDZD8, PDE7A, RAB28, LRCH3, SNRPB, KDM4C, HNRNPU, SEC62, H4C8, BPTF, TRRAP, KMT5B, EXOC4, SUCLG2, SBF2, NOL10, RSL24D1, RHOBTB3, PPP1R12B, SLC30A9

Down-regulated or lower (500):
ARB2A, FKBP11, RPS27, SIPA1L1, UBE2K, GATA1, VPS53, GPATCH8, DMXL1, ZZZ3, CPSF2, LNPK, ANKRD11, STMP1, MAPKAP1, NAA15, USP20, VCPIP1, CABIN1, GAB2, STXBP5, ABL1, NUP214, PPM1B, CFH,
EP300, ORC5, LAPTM5, DDX46, KLHL24, PTGES3, NUP98, BMPR1A, CREB3L2, MFAP1, MAP7, TNIK, CTDSPL, TCF25, LRBA, ZCCHC7, ACACA, BCAP29, USP32, FAF1, PELI1, GATAD2A, SLC6A6, TPP2, PRMT3,
CLASRP, MTHFD1L, CSNK2A2, NUP58, ACAD10, KAT6A, TCERG1, FNDC3A, VPS35, NPAT, EML2, GOSR1, CERT1, SETD2, ASCC3, DOCK8, DCP2, CARD11, PDE3B, FOXK2, SRRM2, AK1, BRIP1, B4GALT5, FAM168A,
EFR3A, BRCA1, BTBD1, ENO1, NCOA3, RHEB, METAP1, RPS5, TBC1D22B, HNRNPF, RORA, TRIM27, SUPT3H, USP1, TAOK3, KCTD11, SLC13A3, TANC2, VMP1, MAGI3, CTBP2, SUSD1, DBT, ST13, RPL36,
HNRNPA2B1, ESRRB, NCR3LG1, TLE2, FLNA, BLTP2, BCOR, TNKS, CSDE1, RPL23A, FLNC, NUFIP2, CLIC4, EPHB6, SP3, AAGAB, IGF2BP1, AP3M1, TRIM33, ATG13, HSPA5, MYDGF, PI4KB, ACAP2, MRPL20,
ATXN2, ZNF3, BLM, TIMP1, TCOF1, ZFAND3, VPS54, TNRC6B, CDC37, NSRP1, ATAD3B, USP39, KRT8, ROCK2, MCPH1, RAB31, DENND4C, CCT3, UBE2N, ZFYVE28, RPL35, WASF2, MED27, DCAF10, HMBOX1,
RAI14, RCC1, N4BP2L2, BNIP3L, TNPO1, TGFBR3, MCU, TCAIM, DTNBP1, POTEF, MARCHF6, METTL8, STRBP, RPL15, CEP85L, CUX1, ELP6, DIAPH1, ZYX, TLK1, WWP2, PHACTR4, MED4, HEATR5A, CHCHD2,
DHX8, FANCD2, TGFB1, ZC3H4, ACTN4, GOLPH3, TLK2, EIF4G3, SQSTM1, CALU, LPCAT3, MAVS, XPO4, USP9X, KAT2B, JARID2, PCTP, DNAJC11, MKNK2, ANAPC10, PHF3, UBE2Q2, MSANTD2, GPBP1, PPP2R5E,
PTPN12, PTGES2, COQ8A, DNM2, RPRD1A, EMC3, ACADM, TMEM135, NUP205, SEC61A1, HDAC8, TOP2B, ATP6V0A1, HSP90B1, WDR26, MAP2K4, EPB41, EIF5AL1, GTF2I, TAF1D, NOL8, CBL, SOX5, EIF4B, MPHOSPH10,
YES1, UEVLD, USP15, TAF15, IARS1, FAF2, PPM1E, ANKRD13C, CLIP1, PRPF38B, ESYT1, HADHA, DOCK9, FASTKD1, SLC25A21, CTDSPL2, ELOF1, DPP8, REV3L, ZC3H7A, TFF1, CDC27, DNAH8, RPL28, GATAD2B,
STAU2, AMOTL1, RPL9, KDM4B, PDLIM5, SLC25A42, CREB5, UBE2Z, MAN1A1, CEP350, KIF13A, RSF1, GNAS, FANCI, DNAJC5, PRKCA, PIGU, SYK, STK24, SYNJ2, TRIP11, ZNF146, TRAPPC12, POLG2, SMARCA4,
RAP1A, RNF157, OS9, CYB5B, THADA, NCALD, LSM14A, AVL9, RPS14, MAML2, TM9SF4, SFMBT2, TMEM209, MTOR, UCK2, CCDC47, GAPDH, SH3BP5, RBBP4, KPNA6, VEGFB, ATP2A2, SLC33A1, MAPK1, LRIF1,
POC5, CA8, AMFR, LSG1, KLHL23, SPPL3, TRAPPC10, NAF1, ACBD6, RPL27, OXR1, GGA2, ADGRB3, RPS18, MFSD11, PPM1H, ADGRE5, BLTP3B, COP1, ILF2, TAF1, GDA, CCDC88A, LAMP2, ZBTB38,
HIP1, CTNNBIP1, RTF1, UBE2L3, NRF1, FOXJ3, SEC31A, SERF2, MKLN1, AGO3, UBE2O, ST6GAL1, NALF1, KYAT1, HSPB1, RPL11, PLBD2, ATP11A, HSPA9, XPR1, PTCD3, TNKS2, DFFA, SF3A3, GLYR1,
USP25, WTAP, SPATC1L, PTPN7, DENND1A, RHOT1, HLCS, LGR4, DIP2B, RFC2, PPP6C, CXXC5, SOS2, SOAT1, BHLHE40, CNST, MSH2, CAVIN1, PLIN4, BCL2L1, WWC2, TFR2, XRCC5, CAB39, NUP153,
GPBP1L1, NMNAT1, HNRNPC, VIM, CERS6, CD44, ARID1B, ATF7IP, MYO18B, ZDHHC20, DCAF13, RPL37A, RERE, GLUL, FN1, ZEB2, GPC5, RPL30, ADAM17, ITPRID2, RBM6, NFIA, HS2ST1, IQGAP1, RHAG,
ISG20L2, TOP3B, OSBPL9, TMEM120B, CNTRL, ERP44, GUSB, TNPO2, SFPQ, CHKA, CHD9, PSMA5, MRTFA, CPEB1, SLC39A11, ARFGEF1, SLC37A3, RBPJ, PRDX3, CWC22, ANK3, CHORDC1, NF1, RMND5B, NFAT5,
HSPA4L, PRPSAP2, SCN9A, WDR45, EVL, ABCB10, CLIP2, SMG1, PIP5K1B, TXNL1, KHDRBS1, QRICH1, SLC2A13, ABCC4, LDLRAD3, GNB1, PRKACB, ITGB3BP, EEF1D, PUM1, MTF2, GTF2H1, UBE2H, SCMH1, RPL7A,
CEPT1, CASS4, NSMCE2, TIAM2, SLC25A43, RAB21, TBL1XR1, CSE1L, PIAS1, RPL34, CLIC1, SLC38A2, SLC25A3, UBE2D2, GRB10, ZBTB35, POLE2, XRN2, CORO2A, PARD3, CALN1, PXDN, RBBP5, PSEN1, BLTP3A,
MMP12, RHOBTB1, SPG11, PDS5A, CEP85, NEB, EIF2B3, SAFB, OLA1, GRAP2, FLT1, CSPP1, RNF217, PRKDC, ATL2, AGO2, DLGAP4, ANTXR2, NDUFS1, GOLPH3L, RPLP2, TOP2A, CDR2, KCTD3, TXNL4A

Set: K562 DROXINOSTAT 10NM 24H
